Gene list: LJP006 BT20 24H-AZD-8055-10
Species: Homo sapiens
Database: Enrichr library LINCS L1000 Chem Pert
Set type: genes differentially expressed after treatment with a drug or compound
Resource: https://clue.io/

Up-regulated or higher (94):
- MLLT11 (MLLT11 transcription factor 7 cofactor)
- TSPOAP1 (TSPO associated protein 1)
- ST6GAL1 (ST6 beta-galactoside alpha-2,6-sialyltransferase 1)
- EIF1AY (eukaryotic translation initiation factor 1A Y-linked)
- CPD (carboxypeptidase D)
- ABCG1 (ATP binding cassette subfamily G member 1)
- RTN2 (reticulon 2)
- CYTH1 (cytohesin 1)
- TBC1D2B (TBC1 domain family member 2B)
- HMOX1 (heme oxygenase 1)
- KLHL24 (kelch like family member 24)
- KDM5D (lysine demethylase 5D)
- NEU1 (neuraminidase 1)
- CADM1 (cell adhesion molecule 1)
- GLUL (glutamate-ammonia ligase)
- NAV2 (neuron navigator 2)
- TBC1D8 (TBC1 domain family member 8)
- FOXO4 (forkhead box O4)
- ECHDC2 (enoyl-CoA hydratase domain containing 2)
- KLHDC2 (kelch domain containing 2)
- LGALS8 (galectin 8)
- IFITM2 (interferon induced transmembrane protein 2)
- ZNF91 (zinc finger protein 91)
- ERBB3 (erb-b2 receptor tyrosine kinase 3)
- H2AC25 (H2A clustered histone 25)
- USP34 (ubiquitin specific peptidase 34)
- F13A1 (coagulation factor XIII A chain)
- SLC16A6 (solute carrier family 16 member 6)
- HBP1 (HMG-box transcription factor 1)
- MSL1 (MSL complex subunit 1)
- EIF4B (eukaryotic translation initiation factor 4B)
- DDX17 (DEAD-box helicase 17)
- AZGP1 (alpha-2-glycoprotein 1, zinc-binding)
- INSR (insulin receptor)
- ANK3 (ankyrin 3)
- DOCK9 (dedicator of cytokinesis 9)
- H1-2 (H1.2 linker histone, cluster member)
- GOLGA8A (golgin A8 family member A)
- GOLGA8B (golgin A8 family member B)
- BTG1 (BTG anti-proliferation factor 1)
- NEDD4L (NEDD4 like E3 ubiquitin protein ligase)
- PILRB (paired immunoglobin like type 2 receptor beta)
- HCLS1 (hematopoietic cell-specific Lyn substrate 1)
- TNFRSF14 (TNF receptor superfamily member 14)
- ANKRD10 (ankyrin repeat domain 10)
- CDK19 (cyclin dependent kinase 19)
- SNHG32 (small nucleolar RNA host gene 32)
- PLA1A (phospholipase A1 member A)
- MVP (major vault protein)
- SAT1 (spermidine/spermine N1-acetyltransferase 1)
- TPP1 (tripeptidyl peptidase 1)
- PEG3 (paternally expressed 3)
- ESR1 (estrogen receptor 1)
- SRPX (sushi repeat containing protein X-linked)
- ANKRD36B (ankyrin repeat domain 36B)
- ANKRA2 (ankyrin repeat family A member 2)
- SAMSN1 (SAM domain, SH3 domain and nuclear localization signals 1)
- NUPR1 (nuclear protein 1, transcriptional regulator)
- ICAM1 (intercellular adhesion molecule 1)
- CP (ceruloplasmin)
- BACE2 (beta-secretase 2)
- AAMDC (adipogenesis associated Mth938 domain containing)
- CDKN1B (cyclin dependent kinase inhibitor 1B)
- N4BP2L1 (NEDD4 binding protein 2 like 1)
- ENPP2 (ectonucleotide pyrophosphatase/phosphodiesterase 2)
- CD55 (CD55 molecule (Cromer blood group))
- RPS4Y1 (ribosomal protein S4 Y-linked 1)
- SOS2 (SOS Ras/Rho guanine nucleotide exchange factor 2)
- CCDC28A (coiled-coil domain containing 28A)
- MLPH (melanophilin)
- TBC1D9 (TBC1 domain family member 9)
- MARCKS (myristoylated alanine rich protein kinase C substrate)
- HLA-DPA1 (major histocompatibility complex, class II, DP alpha 1)
- CCNG2 (cyclin G2)
- C1QA (complement C1q A chain)
- KLHL21 (kelch like family member 21)
- NOS3 (nitric oxide synthase 3)
- DDX3Y (DEAD-box helicase 3 Y-linked)
- WDTC1 (WD and tetratricopeptide repeats 1)
- IRS1 (insulin receptor substrate 1)
- AHNAK2 (AHNAK nucleoprotein 2)
- TMPRSS3 (transmembrane serine protease 3)
- AKAP9 (A-kinase anchoring protein 9)
- NEAT1 (nuclear paraspeckle assembly transcript 1)
- HSPA1A (heat shock protein family A (Hsp70) member 1A)
- RGL2 (ral guanine nucleotide dissociation stimulator like 2)
- CBLB (Cbl proto-oncogene B)
- ZNF277 (zinc finger protein 277)
- CFLAR (CASP8 and FADD like apoptosis regulator)
- LRP10 (LDL receptor related protein 10)
- SELENOP (selenoprotein P)
- PGGHG (protein-glucosylgalactosylhydroxylysine glucosidase)
- LINC00342 (long independently transcribed non-coding RNA 342)
- TIMP3 (TIMP metallopeptidase inhibitor 3)

Down-regulated or lower (85):
AK4, AKR1B10, ATG3, C1QBP, CA2, CCNE2, CDC25A, CDC45, CDC6, CDCA4, CKS1B, CSE1L, CTPS1, CYCS, DDIT4, DNM1L, DTL, ENO1, EXOSC8, FEN1, FHL1, FOSL1, G0S2, GAL, GINS1,
GINS2, GPX2, GREM1, H4C3, HPRT1, HSPA8, IGHD, IGHM, IGLV3-19, LAPTM4B, LDHB, LPL, LRRC59, MCM10, MCM2, MCM3, MCM4, MCM6, MCM7, MMP12, MMP7, MTCH2, MYBL1, MYBL2, NOLC1,
OLFM4, PGAM1, PHLDA2, PNP, PPARG, PPIF, PUF60, RAD51, RANBP1, RFC2, RFC3, RFC4, RRM2, RUVBL1, S100A10, SCD, SDF2L1, SERPINE2, SFN, SKP2, SNRPD1, SPINK1, SRM, STIP1, SULF1,
TFRC, TIPIN, TMEM47, TRIP13, TYMS, VRK1, XIST, YWHAB, YWHAE, ZWINT
